Set: GDF11
Species: Homo sapiens
Database: Harmonizome dataset CM4AI KOLF21J CRISPRi Gene Perturbation Atlas
Description: growth differentiation factor 11. The protein encoded by this gene is a member of the bone morphogenetic protein (BMP) family and the TGF-beta superfamily. This group of proteins is characterized by a polybasic proteolytic processing site which is cleaved to produce a mature protein containing seven conserved cysteine residues. The members of this family are regulators of cell growth and differentiation in both embryonic and adult tissues. Studies in mice and Xenopus suggest that this protein is involved in mesodermal formation and neurogenesis during embryonic development. [provided by RefSeq, Jul 2008] (NCBI Entrez Gene Database, 10220)
Set type: gene perturbation
Association: gene-gene perturbation associations by differential expression of gene A following perturbation of gene B
Measurement: gene expression by RNA-seq

Increased expression (214):
AMER2, GPR52, PDCD1LG2, LANCL3, GPR179, LRRC56, FOXE3, KCNN4, SH2D6, PTP4A1, TNFRSF19, PTGDR2, FOXD1, SLC46A3, NPPB, MEI1, FOLR1, DIPK1C, ATP1A4, FRG2C, CRB1, DNASE1L2, CD200, FAM229B, PPP2R3B,
PPBP, TTLL8, OR51A7, CELF3, BSND, GNAT1, SPDYE11, RAB9B, PI16, OR52H1, GABRA6, CNTNAP3, OSGIN1, FKTN, FSD2, ESX1, GIMAP2, PDE7B, FOXR1, FAM184B, GJB2, ZNF560, EIF6, NCKAP1L, ADTRP,
UMOD, PCDHGB3, SKOR2, BSX, LONRF3, SCG3, SPATA31G1, MCHR2, TRIM31, GC, DOK7, MAGIX, MOV10L1, ROPN1, ABCB11, TMEM119, MT3, BTBD7, ACKR5, SPMIP1, LOC114841035, FAM240C, CFAP97D2, SERTM2, CGB3,
LORICRIN, GASK1B, PGRMC2, CLEC17A, CCR8, PTTG1, P2RY6, FAM32A, TMEM212, INHBB, C6orf62, SLC6A2, FAM180A, WDR87, CD300LG, TLE6, KCNT1, GLP2R, FAP, TPTE, SCRT1, MEOX1, GOLGA6L4, CCDC12, TUBA3E,
MS4A4E, TBATA, HS3ST6, CXCR2, PKHD1L1, OR10R2, SLC7A9, WFDC6, CPA2, TTC9B, AGXT2, IFITM5, CEBPA, CEBPE, TRMT2B, ALAS2, TFAP2A, TMEM101, RBMXL1, PLAA, BPIFB1, OR10J1, KCNA6, MUC13, TTC16,
CCNI2, PFN4, SLC25A31, TYR, GPR150, MGP, FAM151A, CXorf58, CNGB1, LHX2, PRSS33, KCNK9, SLC18A1, CHRNA2, PTPN20, KCNV1, PIP, B4GALNT1, RETN, SYNGR4, TTC22, GPR50, BMP5, ASCL5, CEACAM21,
SERPINC1, TMEM215, MMP13, SAE1, HEPN1, TMPRSS12, MICU2, ZC2HC1B, ACY3, GAD1, SLC10A6, ZNF766, SOST, NR2F2, SPDEF, GALP, BOD1L2, TK1, TRPM8, RHAG, SLC7A4, TBCD, SLITRK6, GH1, MT1A,
ERP27, HS3ST3B1, TBC1D28, OR4D10, BANF1, COL9A1, OVCH1, UTP23, SERF1A, LDHD, CCNB2, ODF2L, UBL5, CAPN1, AK9, MRPL4, APH1B, HAUS6, RPS24, PITRM1, GOLGA4, COX6B1, COPS4, ATG14, GLUL,
NIT1, TRAPPC5, STRN3, NDUFA1, EFHC2, KCTD18, ZDHHC18, STK17B, ANKRD54, SCAMP3, PTPN2, DET1, ARRB2, JAG2

Decreased expression (91):
- PKD1L2 (polycystin 1 like 2 (gene/pseudogene))
- DNAH7 (dynein axonemal heavy chain 7)
- LRRIQ3 (leucine rich repeats and IQ motif containing 3)
- HLA-DMB (major histocompatibility complex, class II, DM beta)
- NPIPA6 (nuclear pore complex interacting protein family, member A6)
- HORMAD2 (HORMA domain containing 2)
- SPEGNB (SPEG neighbor)
- PDE3B (phosphodiesterase 3B)
- GNAT2 (G protein subunit alpha transducin 2)
- RFTN2 (raftlin family member 2)
- CCDC38 (coiled-coil domain containing 38)
- CRYGB (crystallin gamma B)
- MMP20 (matrix metallopeptidase 20)
- CSNK2A3 (casein kinase 2 alpha 3)
- CHRNA10 (cholinergic receptor nicotinic alpha 10 subunit)
- COL25A1 (collagen type XXV alpha 1 chain)
- PODN (podocan)
- OR52P1 (olfactory receptor family 52 subfamily P member 1 (gene/pseudogene))
- TNS2 (tensin 2)
- GYPB (glycophorin B (MNS blood group))
- NOD2 (nucleotide binding oligomerization domain containing 2)
- PGAP4 (post-GPI attachment to proteins GalNAc transferase 4)
- VN1R1 (vomeronasal 1 receptor 1)
- CNTN4 (contactin 4)
- CNTFR (ciliary neurotrophic factor receptor)
- SLC35D3 (solute carrier family 35 member D3)
- SLC22A10 (solute carrier family 22 member 10 (gene/pseudogene))
- RNF14 (ring finger protein 14)
- ABCC4 (ATP binding cassette subfamily C member 4 (PEL blood group))
- ZBTB6 (zinc finger and BTB domain containing 6)
- TMEM151A (transmembrane protein 151A)
- PDE4A (phosphodiesterase 4A)
- SUCLG2 (succinate-CoA ligase GDP-forming subunit beta)
- PKD1L1 (polycystin 1 like 1, transient receptor potential channel interacting)
- FOXP3 (forkhead box P3)
- SLC51B (SLC51 subunit beta)
- OR13A1 (olfactory receptor family 13 subfamily A member 1)
- CNTD1 (cyclin N-terminal domain containing 1)
- P2RX3 (purinergic receptor P2X 3)
- COL17A1 (collagen type XVII alpha 1 chain)
- CBX1 (chromobox 1)
- KCNK2 (potassium two pore domain channel subfamily K member 2)
- TIGD1 (tigger transposable element derived 1)
- SMKR1 (small lysine rich protein 1)
- RBM24 (RNA binding motif protein 24)
- LRRC3 (leucine rich repeat containing 3)
- GH2 (growth hormone 2)
- RNF112 (ring finger protein 112)
- TIMM44 (translocase of inner mitochondrial membrane 44)
- KCNJ10 (potassium inwardly rectifying channel subfamily J member 10)
- NPC2 (NPC intracellular cholesterol transporter 2)
- SLC14A2 (solute carrier family 14 member 2)
- STRC (stereocilin)
- SMPD1 (sphingomyelin phosphodiesterase 1)
- NANOG (Nanog homeobox)
- KLC2 (kinesin light chain 2)
- RNF212 (ring finger protein 212)
- HACL1 (2-hydroxyacyl-CoA lyase 1)
- TOP2B (DNA topoisomerase II beta)
- CHMP2B (charged multivesicular body protein 2B)
- MTMR7 (myotubularin related protein 7)
- AGBL5 (AGBL carboxypeptidase 5)
- MRTFA (myocardin related transcription factor A)
- FSTL4 (follistatin like 4)
- CBX6 (chromobox 6)
- TNFRSF1B (TNF receptor superfamily member 1B)
- PYGM (glycogen phosphorylase, muscle associated)
- ZNF813 (zinc finger protein 813)
- DMAC2L (distal membrane arm assembly component 2 like)
- OSBPL10 (oxysterol binding protein like 10)
- POLR3GL (RNA polymerase III subunit GL)
- PRR14L (proline rich 14 like)
- CNRIP1 (cannabinoid receptor interacting protein 1)
- DCAF15 (DDB1 and CUL4 associated factor 15)
- NPDC1 (neural proliferation, differentiation and control 1)
- SLC6A1 (solute carrier family 6 member 1)
- GPRIN2 (G protein regulated inducer of neurite outgrowth 2)
- SEC61A2 (SEC61 translocon subunit alpha 2)
- MYORG (myogenesis regulating glycosidase)
- BNC1 (basonuclin zinc finger protein 1)
- UBE2Q2 (ubiquitin conjugating enzyme E2 Q2)
- SIPA1L3 (signal induced proliferation associated 1 like 3)
- SYT11 (synaptotagmin 11)
- GRIN2D (glutamate ionotropic receptor NMDA type subunit 2D)
- BMAL2 (basic helix-loop-helix ARNT like 2)
- HRAS (HRas proto-oncogene, GTPase)
- ANKRD36C (ankyrin repeat domain 36C)
- SH3BGR (SH3 domain binding glutamate rich protein)
- KIFC1 (kinesin family member C1)
- KDM4A (lysine demethylase 4A)
- TYW5 (tRNA-yW synthesizing protein 5)
